Organism: Homo sapiens
Source: Harmonizome dataset Carcinogenome Chemical Perturbation Carcinogenicity Signatures
Set type: small molecule perturbation
Association: gene-small molecule perturbation associations by differential expression of gene following small molecule perturbation
Measurement: gene expression by L1000 assay

Increased expression (49):
ABHD6, CXCR4, NUDT9, TIAM1, GPATCH8, GARRE1, GSTZ1, MCUR1, FCHO1, DNASE1L3, DDX10, CCNA1, SELL, ACSS3, ATP1A4, KDSR, COMP, KDELR1, OLFML2B, NKX2-2, ACOX2, BANF1, GNA15, SATB1, CLCA2,
DHPS, COQ8A, MDFI, NDUFS7, USO1, CCL21, FLVCR2, PPID, YWHAE, MRPS27, MGA, FXYD5, FADS2, USP5, DHRS2, ANXA7, PDLIM2, AREG, ATP10D, TTC3, AP1S1, FOXJ2, TNFAIP3, JUN

Decreased expression (46):
PCCB, ALDH7A1, DNAJB6, NGRN, XKR8, ZNF239, DEPTOR, ZNF33B, CABYR, GPC5, AMIGO2, SNX4, TRIM24, RGS2, GPR143, SLC12A2, ZNF211, REXO5, NECAB2, SERPINA5, PPP2R3C, ZNF84, CHIA, DRAM1, ZNF268,
MATN2, ZKSCAN3, NSG2, CEACAM1, NOCT, XK, PROM1, NR2E1, ATP11B, GABRB1, ACADS, CRBN, RRAS2, INPP5D, KLHDC4, RPGRIP1, ADAMTS3, IRAG2, IFRD1, SLC39A14, PLA2G2D

Set: CRCGN017_MCF10A.TP53.M_24H:F19
o,o-diethyl o-(4-nitrophenyl) thiophosphate 101.97 um perturbation at 24 h in MCF10A.TP53.M (Carcinogenome)
